Organism: Homo sapiens
Source: Enrichr library LINCS L1000 Chem Pert
Set type: genes differentially expressed after treatment with a drug or compound
Resource: https://clue.io/

Up-regulated or higher (38):
CLC, ADRB2, CTSK, HSD17B11, WSB1, PTGIS, ISLR, SNX11, ITGBL1, SULT1C2, SOX4, APLP2, MS4A3, KRT14, SCGB1D2, KDM3A, CBLB, DUSP6, FAM13A, DCN, TNFSF10, ETV1, CHEK1, CDKN1C, TFF3,
PDGFC, MARCKS, KRT17, RGS13, RIOK3, CCNG1, MS4A1, RNASE2, PDGFRA, CTSG, RABGAP1L, CCNG2, CXCL13

Down-regulated or lower (57):
CD44, MAFF, AREG, MMP3, CDC25A, MAPKAPK5, GOLT1B, DDIT4, ALDH1A1, HSPA1A, GATA3, FABP6, C3, AKR1C3, CD34, HLA-DPA1, HLA-DQB1, MAT2A, GCLM, TSPAN7, CLU, PEX11A, AKR1C1, RAB5C, RGCC,
H2AX, RGS5, S100A7, NGRN, SLC7A5, AKR1C2, CD69, NRCAM, IL1R2, ARHGAP29, MREG, HLA-DQA1, RTN1, HSPA2, SCG2, TGFA, STC1, ABCG2, AKR1B10, G6PD, C1orf115, PHKA1, MAN1A1, IDH2, FABP7,
CSRP2, CPM, PODXL, OPN3, PRKCH, PDE4B, NPTX2

Gene set: LJP006 HS578T 3H-PI-103-1.11
